Organism: Homo sapiens
Source: Harmonizome dataset Carcinogenome Chemical Perturbation Carcinogenicity Signatures
Set type: small molecule perturbation
Association: gene-small molecule perturbation associations by differential expression of gene following small molecule perturbation
Measurement: gene expression by L1000 assay

Increased expression (15):
KLHL21, IER3, TIPARP, PPARG, GSTZ1, ANO10, INPP4B, BTK, LRPAP1, SPRR1A, SPRR1B, CAB39, MAPK9, HBA1, IL1B

Decreased expression (22):
- MSMO1 (methylsterol monooxygenase 1)
- HMGCS1 (3-hydroxy-3-methylglutaryl-CoA synthase 1)
- FBXO21 (F-box protein 21)
- PLK2 (polo like kinase 2)
- CDC20 (cell division cycle 20)
- SLC1A3 (solute carrier family 1 member 3)
- MRPS16 (mitochondrial ribosomal protein S16)
- IGFBP2 (insulin like growth factor binding protein 2)
- KIT (KIT proto-oncogene, receptor tyrosine kinase)
- S100A8 (S100 calcium binding protein A8)
- THSD4 (thrombospondin type 1 domain containing 4)
- ANKRD10 (ankyrin repeat domain 10)
- ART3 (ADP-ribosyltransferase 3 (inactive))
- EPYC (epiphycan)
- ST6GALNAC5 (ST6 N-acetylgalactosaminide alpha-2,6-sialyltransferase 5)
- POLR2I (RNA polymerase II subunit I)
- TAF13 (TATA-box binding protein associated factor 13)
- ATP1B1 (ATPase Na+/K+ transporting subunit beta 1)
- CTNNAL1 (catenin alpha like 1)
- CYP7A1 (cytochrome P450 family 7 subfamily A member 1)
- ZNF10 (zinc finger protein 10)
- TMEM100 (transmembrane protein 100)

Gene list: CRCGN015_MCF10A_48H:B07
(2s)-2-amino-4-(2-aminophenyl)-4-oxobutanoic acid 96.91 um perturbation at 48 h in MCF10A (Carcinogenome)
